Set: SB-408124
Species: Homo sapiens
Database: Harmonizome dataset DeepCoverMOA Drug Mechanisms of Action
Link: https://pubchem.ncbi.nlm.nih.gov/compound/4331799
Set type: drug perturbation
Association: gene-small molecule associations by differential expression of gene following small molecule perturbation
Measurement: protein expression by mass spectrometry

High expression (99):
- AHR (aryl hydrocarbon receptor)
- UPP1 (uridine phosphorylase 1)
- PCLO (piccolo presynaptic cytomatrix protein)
- PLIN2 (perilipin 2)
- KMT2C (lysine methyltransferase 2C)
- DGKD (diacylglycerol kinase delta)
- NRP1 (neuropilin 1)
- PRELID3B (PRELI domain containing 3B)
- DUSP5 (dual specificity phosphatase 5)
- SMTN (smoothelin)
- MMADHC (metabolism of cobalamin associated D)
- ZNF236 (zinc finger protein 236)
- SERPINB8 (serpin family B member 8)
- ZNF296 (zinc finger protein 296)
- RGN (regucalcin)
- ASB3 (ankyrin repeat and SOCS box containing 3)
- CYP24A1 (cytochrome P450 family 24 subfamily A member 1)
- F3 (coagulation factor III, tissue factor)
- MSH5 (mutS homolog 5)
- AEN (apoptosis enhancing nuclease)
- C9orf40 (chromosome 9 open reading frame 40)
- CDC25A (cell division cycle 25A)
- CCND1 (cyclin D1)
- DNAH14 (dynein axonemal heavy chain 14)
- DKK1 (dickkopf Wnt signaling pathway inhibitor 1)
- TP53 (tumor protein p53)
- ZNF775 (zinc finger protein 775)
- ZXDB (zinc finger X-linked duplicated B)
- EYS (EGF-like photoreceptor maintenance factor)
- NT5E (5'-nucleotidase ecto)
- CFAP97 (cilia and flagella associated protein 97)
- JUN (Jun proto-oncogene, AP-1 transcription factor subunit)
- TNFRSF10D (TNF receptor superfamily member 10d)
- FOSL1 (FOS like 1, AP-1 transcription factor subunit)
- SPRY4 (sprouty RTK signaling antagonist 4)
- TNS4 (tensin 4)
- SESN1 (sestrin 1)
- TRIB1 (tribbles pseudokinase 1)
- CUEDC2 (CUE domain containing 2)
- CCM2 (CCM2 scaffold protein)
- CPA4 (carboxypeptidase A4)
- DUSP6 (dual specificity phosphatase 6)
- MTR (5-methyltetrahydrofolate-homocysteine methyltransferase)
- ZNF460 (zinc finger protein 460)
- FIRRM (FIGNL1 interacting regulator of recombination and mitosis)
- ABHD2 (abhydrolase domain containing 2, acylglycerol lipase)
- COL1A1 (collagen type I alpha 1 chain)
- CHCHD2P9 (coiled-coil-helix-coiled-coil-helix domain containing 2 pseudogene 9)
- SBNO2 (strawberry notch homolog 2)
- BRF2 (BRF2 general transcription factor IIIB subunit)
- SAMD4A (sterile alpha motif domain containing 4A)
- CDC6 (cell division cycle 6)
- DUSP4 (dual specificity phosphatase 4)
- RPL36A (ribosomal protein L36a)
- SERF2 (small EDRK-rich factor 2)
- SLC7A5 (solute carrier family 7 member 5)
- PRELID1 (PRELI domain containing 1)
- ZFAND2A (zinc finger AN1-type containing 2A)
- PLAUR (plasminogen activator, urokinase receptor)
- FBXO31 (F-box protein 31)
- MICAL2 (microtubule associated monooxygenase, calponin and LIM domain containing 2)
- ANO1 (anoctamin 1)
- TRIB3 (tribbles pseudokinase 3)
- AMD1 (adenosylmethionine decarboxylase 1)
- AZGP1 (alpha-2-glycoprotein 1, zinc-binding)
- ZFHX4 (zinc finger homeobox 4)
- BHLHA15 (basic helix-loop-helix family member a15)
- LAGE3 (L antigen family member 3)
- NAV3 (neuron navigator 3)
- GAS6 (growth arrest specific 6)
- TRIM7 (tripartite motif containing 7)
- LIME1 (Lck interacting transmembrane adaptor 1)
- POLH (DNA polymerase eta)
- TNFRSF12A (TNF receptor superfamily member 12A)
- MARVELD2 (MARVEL domain containing 2)
- NTSR1 (neurotensin receptor 1)
- DGKH (diacylglycerol kinase eta)
- SHLD2 (shieldin complex subunit 2)
- ACTB (actin beta)
- MYO18B (myosin XVIIIB)
- POLR3K (RNA polymerase III subunit K)
- SOCS2 (suppressor of cytokine signaling 2)
- TROAP (trophinin associated protein)
- SLC7A1 (solute carrier family 7 member 1)
- MLPH (melanophilin)
- BTG3 (BTG anti-proliferation factor 3)
- ZNF77 (zinc finger protein 77)
- KLF4 (KLF transcription factor 4)
- NET1 (neuroepithelial cell transforming 1)
- PXN (paxillin)
- MEST (mesoderm specific transcript)
- COL2A1 (collagen type II alpha 1 chain)
- LAMC2 (laminin subunit gamma 2)
- BCAR3 (BCAR3 adaptor protein, NSP family member)
- SPAG17 (sperm associated antigen 17)
- DUSP7 (dual specificity phosphatase 7)
- CDCA3 (cell division cycle associated 3)
- DEPDC1 (DEP domain containing 1)
- AMOTL2 (angiomotin like 2)

Low expression (100):
- CYP1A1 (cytochrome P450 family 1 subfamily A member 1)
- ALPK3 (alpha kinase 3)
- ADGRF1 (adhesion G protein-coupled receptor F1)
- LMLN (leishmanolysin like peptidase)
- MCOLN2 (mucolipin TRP cation channel 2)
- EPB41L1 (erythrocyte membrane protein band 4.1 like 1)
- MYO15B (myosin XVB)
- FGFBP1 (fibroblast growth factor binding protein 1)
- UNC93B1 (unc-93B1 regulator of TLR signaling)
- AKR1C2 (aldo-keto reductase family 1 member C2)
- DENND5A (DENN domain containing 5A)
- TRIM2 (tripartite motif containing 2)
- TMCO4 (transmembrane and coiled-coil domains 4)
- F13A1 (coagulation factor XIII A chain)
- BMPR2 (bone morphogenetic protein receptor type 2)
- ITGA7 (integrin subunit alpha 7)
- NOTCH3 (notch receptor 3)
- ZDHHC23 (zDHHC palmitoyltransferase 23)
- PDE5A (phosphodiesterase 5A)
- SMARCC2 (SWI/SNF related BAF chromatin remodeling complex subunit C2)
- ATXN7L2 (ataxin 7 like 2)
- RASSF3 (Ras association domain family member 3)
- VPS37C (VPS37C subunit of ESCRT-I)
- ELAPOR2 (endosome-lysosome associated apoptosis and autophagy regulator family member 2)
- IFIT1 (interferon induced protein with tetratricopeptide repeats 1)
- ELF3 (E74 like ETS transcription factor 3)
- GPRC5C (G protein-coupled receptor class C group 5 member C)
- ZNF175 (zinc finger protein 175)
- ART5 (ADP-ribosyltransferase 5)
- NDUFAB1 (NADH:ubiquinone oxidoreductase subunit AB1)
- SARDH (sarcosine dehydrogenase)
- PLOD2 (procollagen-lysine,2-oxoglutarate 5-dioxygenase 2)
- TESC (tescalcin)
- FDFT1 (farnesyl-diphosphate farnesyltransferase 1)
- CALD1 (caldesmon 1)
- ESYT2 (extended synaptotagmin 2)
- TEN1 (TEN1 subunit of CST complex)
- TTC9 (tetratricopeptide repeat domain 9)
- SP140 (SP140 nuclear body protein)
- HIVEP3 (HIVEP zinc finger 3)
- PBXIP1 (PBX homeobox interacting protein 1)
- LMTK2 (lemur tail kinase 2)
- S100A2 (S100 calcium binding protein A2)
- CYP2U1 (cytochrome P450 family 2 subfamily U member 1)
- ALDH1A3 (aldehyde dehydrogenase 1 family member A3)
- E2F8 (E2F transcription factor 8)
- SAMTOR (S-adenosylmethionine sensor upstream of mTORC1)
- ATP9A (ATPase phospholipid transporting 9A)
- E2F1 (E2F transcription factor 1)
- EPN3 (epsin 3)
- GALNT11 (polypeptide N-acetylgalactosaminyltransferase 11)
- ZNF337 (zinc finger protein 337)
- AASDH (aminoadipate-semialdehyde dehydrogenase)
- SYN1 (synapsin I)
- SRCIN1 (SRC kinase signaling inhibitor 1)
- ZNF91 (zinc finger protein 91)
- ZER1 (zyg-11 related cell cycle regulator)
- B2M (beta-2-microglobulin)
- RUSC2 (RUN and SH3 domain containing 2)
- BDH2 (3-hydroxybutyrate dehydrogenase 2)
- CRCP (CGRP receptor component)
- NUCB1 (nucleobindin 1)
- PPCDC (phosphopantothenoylcysteine decarboxylase)
- PLEKHG1 (pleckstrin homology and RhoGEF domain containing G1)
- HPCAL1 (hippocalcin like 1)
- HECW2 (HECT, C2 and WW domain containing E3 ubiquitin protein ligase 2)
- MT1F (metallothionein 1F)
- ZBED2 (zinc finger BED-type containing 2)
- CDK6 (cyclin dependent kinase 6)
- COQ9 (coenzyme Q9)
- MAP3K12 (mitogen-activated protein kinase kinase kinase 12)
- RCOR1 (REST corepressor 1)
- BCAM (basal cell adhesion molecule (Lutheran blood group))
- INAVA (innate immunity activator)
- ENTPD4 (ectonucleoside triphosphate diphosphohydrolase 4)
- FAM135B (family with sequence similarity 135 member B)
- PPL (periplakin)
- PROS1 (protein S)
- EVPL (envoplakin)
- PLCD1 (phospholipase C delta 1)
- MDK (midkine)
- SNTA1 (syntrophin alpha 1)
- C1orf50 (chromosome 1 open reading frame 50)
- ST6GALNAC4 (ST6 N-acetylgalactosaminide alpha-2,6-sialyltransferase 4)
- CPOX (coproporphyrinogen oxidase)
- F2R (coagulation factor II thrombin receptor)
- PHLDB3 (pleckstrin homology like domain family B member 3)
- KCTD17 (potassium channel tetramerization domain containing 17)
- REX1BD (required for excision 1-B domain containing)
- ANKRD20A4P (ankyrin repeat domain 20 family member A4, pseudogene)
- COBL (cordon-bleu WH2 repeat protein)
- CUTA (cutA divalent cation tolerance homolog)
- TOB1 (transducer of ERBB2, 1)
- SLC67A1 (solute carrier family 67 member 1)
- BTBD10 (BTB domain containing 10)
- PPTC7 (protein phosphatase targeting COQ7)
- LTBP4 (latent transforming growth factor beta binding protein 4)
- HMCN1 (hemicentin 1)
- CLIC3 (CLIC family member 3)
- IFI30 (IFI30 lysosomal thiol reductase)
